# SIAH1

Organism: Homo sapiens
Source: Harmonizome dataset LINCS L1000 CMAP CRISPR Knockout Consensus Signatures
Set type: gene perturbation
Association: gene-gene associations by differential expression of gene A following perturbation of gene B
Measurement: gene expression by L1000 assay

siah E3 ubiquitin protein ligase 1. This gene encodes a protein that is a member of the seven in absentia homolog (SIAH) family. The protein is an E3 ligase and is involved in ubiquitination and proteasome-mediated degradation of specific proteins. The activity of this ubiquitin ligase has been implicated in the development of certain forms of Parkinson's disease, the regulation of the cellular response to hypoxia and induction of apoptosis. Alternative splicing results in several additional transcript variants, some encoding different isoforms and others that have not been fully characterized. [provided by RefSeq, Jul 2008] (NCBI Entrez Gene Database, 6477)

Increased expression (250):
RPS4Y1, ASRGL1, EIF5A, LMNB1, PRKAR2B, CP, EREG, C2CD5, HMGA1, CDCA4, PCNA, SNAP25, AGTR1, FASN, SPON1, MEIS2, MYH10, FAM171A1, PBX1, NR2F2, CXCR4, GAS1, CLEC11A, SYT1, CAMK2N1,
PLK1, CPS1, COG7, NCAPD2, HMGCS1, PRPF19, RAD23B, SFPQ, MMP1, CCNA2, RTN3, FBLN5, NEFH, KIF20A, ACTN1, MFAP2, OLFM1, ADGRA3, LTF, FOXM1, CCNB2, ANXA6, G3BP1, DACH1, FBXO21,
CXCL1, CCNF, SLC44A4, LCN2, IRS2, ARID4A, MMP10, SRPX, LAMP5, PHB2, NETO2, PLAT, GATA2, SAC3D1, SCNN1A, GANAB, NRGN, NR2F1, FCN1, ERLIN1, SEPHS1, SCUBE2, SRC, ANP32E, CSRP3,
SKP2, HNRNPA0, MSMB, KDM5D, PUF60, TRIM28, SUB1, BMI1, RFK, KIF1B, MBNL1, SLC1A3, JPT1, TEAD4, MEIS1, NPY, EIF4A3, EIF4B, RARRES1, CASP2, RNF130, IL6ST, PIP5K1A, YKT6, HLTF,
TDO2, CXCL9, HACD3, SCD, TCN1, ENO2, PRMT1, FXYD5, BCLAF1, PODXL, PCF11, RGCC, KLF5, TPBG, NUP85, EIF4G1, ARG1, HYOU1, IPO7, FOSB, ANOS1, RNASE3, GNA11, CDCA3, MCM6,
SELL, GCH1, GAPDH, TRAPPC3, CDC42, CLEC2B, MYB, AP1S1, FABP1, IGLL1, MGAT4B, VPS51, NRIP3, STEAP1, ST6GAL1, LRP5, AMD1, LEPR, CILP, DMXL2, ASCL1, MRPL12, DLST, IGFBP2, THBS1,
BAX, NANOG, DNAJC12, CTSG, TSEN2, PEG3, TFR2, MRPL58, IFITM2, STK10, MMP7, IPO5, GUCY2C, NOL9, ZNF318, FTH1, CD14, GCHFR, AEBP1, BASP1, EHMT2, RPIA, SLC27A5, SPG21, SEMA4C,
DNMT3B, MMP12, FKBP10, AHCY, AURKB, WDR82, MAN1C1, RSBN1, TAF15, UGCG, PTGIS, CD93, DHCR24, PXMP2, ZNF384, PPP1CC, HNRNPAB, AOX1, MAPT, ALDH1A3, CTDSPL, GAL, ERG, LTBP2, PRPF8,
EPHB4, NSD2, MTUS1, TMPO, BIRC5, RNF138, ESR1, RYBP, INSIG1, RBBP4, KLK6, TBC1D9B, PEX5, PIP5K1B, GRK2, RNASE2, ANP32B, CCP110, ACP2, APOC1, COL5A1, OIP5, CLC, WDR7, DENND2D,
VANGL1, PCSK1, EIF1AY, DNAJC15, THY1, HOXB2, KHDRBS3, PSMD3, EIF3F, SET, MRPS2, MEX3D, SRM, COBL, MACIR, PLIN4, CDH2, YTHDF1, NOP2, SPARC, MALL, SRSF6, DLGAP5, NUCKS1, TPX2

Decreased expression (249):
CRYAB, HOPX, ATF3, S100A10, BLNK, ADM, CRABP1, PKP1, TGFBI, XIC, SYNM, CDKN1A, ANXA4, FZD6, PDZK1IP1, TP63, SLC38A1, S100A8, DSG3, PERP, SPRR2B, FXYD3, MELK, MT1X, DSTN,
IDS, MXRA7, ASNS, KCNJ16, DSP, KRT14, TM4SF1, TUBB2B, RFC5, ARG2, NDRG1, KRT16, ST6GALNAC2, RGS13, SULT1C2, TUBB2A, IL1R2, HSPA1A, EMP1, SCD5, BEX3, LBH, PRDX2, STC2, SPINK1,
DMAC2L, MKNK1, IKBKE, SDC4, HPGD, CALML3, STC1, MAF, POSTN, ORMDL2, PALLD, KDM3A, SPON2, ZMIZ1, ABLIM1, GSTT1, COX7A1, TMPRSS11E, SLC1A1, IRF9, DYNC1LI2, SLC16A6, ACKR1, SPRR1B, RNF128,
SPIB, OPHN1, CSRP2, CTSH, MXI1, YIPF6, TPST2, MAGEA3, PLS3, DNAJB2, VAMP8, KRT6B, KRT6A, PMM2, WDR45, TRPS1, RRAGD, KRT81, IRAG2, ENAH, HACD2, GLA, KRT13, MAP1LC3B, RAB29,
GSPT2, IFT25, GATA6, MAGEA11, STK38L, TAX1BP1, SLC2A1, TRIM29, KRT5, PXDC1, S100A11, SOCS1, SLC4A1, TACC2, RHBDF1, ALAS2, REEP5, CYP4B1, SPRR3, CCNB1, TRIB3, HLA-DRB1, RAMP1, F2RL1, MT1H,
PGF, PRF1, P3H2, SFRP1, DHRS2, UCHL1, IL1RN, AKR1B10, TSPO, CD55, AKR1C3, P2RY14, KRT15, FILIP1L, AMIGO2, YIPF1, GABARAPL2, COBLL1, MAGEA1, THBD, FSD1, LMO3, MYBL1, ZMYM2, CEP15,
LPAR6, RGL2, ADRB2, BCAP31, IFIT3, VTCN1, TNFRSF21, COL5A2, AMDHD2, HSPB8, ADGRG2, PFKP, IL17RB, GOLGB1, LSM5, PTPRK, PPL, PELO, TREM1, UCP2, SKAP2, TOB1, GNLY, DAAM1, MIR22HG,
CD9, RCAN1, EGR2, PDGFA, SNX13, ALDH2, ADIRF, RAB9A, ZHX2, IGFBP6, RAB3GAP2, SLC7A5, MEAK7, TGIF1, IFIT2, MYL6, CORO1C, GALNT3, IFI27, SPRR1A, GPNMB, RELB, RCBTB2, PGGHG, MOSPD1,
MRPL33, NTRK2, DAD1, ASXL2, CETN2, CMAHP, SLC35G2, CYRIA, CREB3L2, FRY, PHLDA1, PPP1R3C, F13A1, DHDDS, UXT, STAT6, OFD1, SOCS2, PPIC, PCSK1N, GPC3, CASP4, CES1, ZNF45, TNFRSF10B,
VEGFA, FGB, IRS1, USB1, EXT1, CERS4, MAGEA12, GBP2, CTBS, MICAL2, SPR, LYRM1, PWP1, MPG, FMOD, SPINK2, ZBTB18, MAGED1, ADA, CDIP1, MT1E, SLC7A11, HCCS, UTP14A

Link: https://ncbi.nlm.nih.gov/gene/6477
